CPC006 H1299 6H-BRD-K53414658-10.0
Homo sapiens, Enrichr library LINCS L1000 Chem Pert

Set type: genes differentially expressed after treatment with a drug or compound
Resource: https://clue.io/

Up-regulated or higher (85):
- NR5A2 (nuclear receptor subfamily 5 group A member 2)
- KCNK5 (potassium two pore domain channel subfamily K member 5)
- KRT34 (keratin 34)
- CALU (calumenin)
- HLA-DRA (major histocompatibility complex, class II, DR alpha)
- ENPP1 (ectonucleotide pyrophosphatase/phosphodiesterase 1)
- ID4 (inhibitor of DNA binding 4)
- KRT5 (keratin 5)
- TGFBR2 (transforming growth factor beta receptor 2)
- LST1 (leukocyte specific transcript 1)
- FBXO7 (F-box protein 7)
- PRR14 (proline rich 14)
- MPP3 (MAGUK p55 scaffold protein 3)
- KCNQ1 (potassium voltage-gated channel subfamily Q member 1)
- SLC27A3 (solute carrier family 27 member 3)
- IFNA2 (interferon alpha 2)
- PPP2R5D (protein phosphatase 2 regulatory subunit B'delta)
- UTP14A (UTP14A small subunit processome component)
- BIRC3 (baculoviral IAP repeat containing 3)
- OXA1L (OXA1L mitochondrial inner membrane insertase)
- KCNK15 (potassium two pore domain channel subfamily K member 15)
- CD163 (CD163 molecule)
- TBC1D1 (TBC1 domain family member 1)
- AOX1 (aldehyde oxidase 1)
- OGFRL1 (opioid growth factor receptor like 1)
- ID3 (inhibitor of DNA binding 3)
- EDA (ectodysplasin A)
- SHTN1 (shootin 1)
- EPS15 (epidermal growth factor receptor pathway substrate 15)
- ADRA1A (adrenoceptor alpha 1A)
- DTX2 (deltex E3 ubiquitin ligase 2)
- OGT (O-linked N-acetylglucosamine (GlcNAc) transferase)
- CTRB2 (chymotrypsinogen B2)
- FKBP1A (FKBP prolyl isomerase 1A)
- IGFALS (insulin like growth factor binding protein acid labile subunit)
- FBXO21 (F-box protein 21)
- GTF2IRD1 (GTF2I repeat domain containing 1)
- ABHD2 (abhydrolase domain containing 2, acylglycerol lipase)
- MAGI1 (membrane associated guanylate kinase, WW and PDZ domain containing 1)
- DPYD (dihydropyrimidine dehydrogenase)
- ADH5 (alcohol dehydrogenase 5 (class III), chi polypeptide)
- TOR1AIP1 (torsin 1A interacting protein 1)
- TMEM230 (transmembrane protein 230)
- GMDS (GDP-mannose 4,6-dehydratase)
- DIP2A (DIP2 acetate--CoA ligase A)
- XPO7 (exportin 7)
- ALDOA (aldolase, fructose-bisphosphate A)
- ZWILCH (zwilch kinetochore protein)
- MIS18A (MIS18 kinetochore protein A)
- BAZ2A (bromodomain adjacent to zinc finger domain 2A)
- CD164 (CD164 molecule)
- FBXO11 (F-box protein 11)
- ASPN (asporin)
- MOCS2 (molybdenum cofactor synthesis 2)
- TG (thyroglobulin)
- ZSCAN5A (zinc finger and SCAN domain containing 5A)
- IL1R1 (interleukin 1 receptor type 1)
- NTRK2 (neurotrophic receptor tyrosine kinase 2)
- FAM234B (family with sequence similarity 234 member B)
- IL16 (interleukin 16)
- ZSWIM1 (zinc finger SWIM-type containing 1)
- MAP3K3 (mitogen-activated protein kinase kinase kinase 3)
- HTR5A (5-hydroxytryptamine receptor 5A)
- AMELY (amelogenin Y-linked)
- ANK1 (ankyrin 1)
- CD3E (CD3 epsilon subunit of T-cell receptor complex)
- SYNRG (synergin gamma)
- ETF1 (eukaryotic translation termination factor 1)
- BCKDHB (branched chain keto acid dehydrogenase E1 subunit beta)
- HMOX1 (heme oxygenase 1)
- MVB12B (multivesicular body subunit 12B)
- CDC14B (cell division cycle 14B)
- CALM1 (calmodulin 1)
- HIC2 (HIC ZBTB transcriptional repressor 2)
- CMAS (cytidine monophosphate N-acetylneuraminic acid synthetase)
- GTF3A (general transcription factor IIIA)
- CEBPZ (CCAAT enhancer binding protein zeta)
- KAZN (kazrin, periplakin interacting protein)
- ITGB4 (integrin subunit beta 4)
- QKI (QKI, KH domain containing RNA binding)
- BRD3OS (BRD3 opposite strand)
- KAT8 (lysine acetyltransferase 8)
- PRKCH (protein kinase C eta)
- NOX4 (NADPH oxidase 4)
- ACVR1B (activin A receptor type 1B)

Down-regulated or lower (72):
ABCD2 AGO2 AGRN ANGPTL2 ANO10 ANXA11 ASMT ATF7IP ATPAF2 ATXN7L1 BABAM2 BTG1 BZW1 CA5BP1 CAB39 CAMK2A CAPNS1 CCDC181 CCDC81 CCND3 CCT8 CDK6 CDKN1A CEBPD CENPC
CHD7 CHMP6 CHN2 CLEC16A COG2 CRYZL1 DENND6B DEPDC5 DMTF1 DRAM1 DYNLL1 EDNRB EED EIF2S2 EML3 EXOC2 FAM13A FBXO46 FGF20 GFRA2 GMNN GNL3L GSTA4 GTF3C2 HADHA
HEMK1 HSP90AB1 HSPA8 HSPH1 KCNH6 MELK MIIP MTCL1 NFE2L2 PGAP4 QTMAN RC3H2 REX1BD SESN1 STEAP1B TBPL1 TICAM1 TNFRSF4 TRIB1 URI1 YJU2 ZNF586
